Gene list: Pyridine-223 mg/kg in Water-Rat-Kidney-3d
Species: Rattus norvegicus
Database: Enrichr library DrugMatrix
Set type: genes differentially expressed in rat or human cells and tissues after a compound
Resource: https://ntp.niehs.nih.gov/drugmatrix/

Up-regulated or higher (381):
Aadat, Abhd14b, Acaa2, Acadvl, Acd, Acox1, Acsl1, Acss2, Adam15, Adi1, Agpat1, Agxt2, Aifm1, Ak3, Akr1a1, Akr7a3, Akt2, Aldh3a2, Aldh6a1, Anapc2, Ankrd37, Anp32a, Anp32e, Anxa5, Apoe,
Arf4, Arid2, Atad1, Atp1b1, Atp1b3, Atp5f1a, Atp5f1d, Atp5mc2, Atp5pb, Atp6ap2, Atp6v0b, Atp6v1a, Atp6v1c1, Bkgd, Bmp4, Bpnt1, Bri3, Bsg, Btbd2, Bzw1, C13h1orf115, C17h6orf62-ps1, C1qbp, C20h6orf136, C7h8orf82,
Calm3, Canx, Cavin3, Ccdc47, Ccni, Cd63, Cdc42, Cdh1, Cdk7, Cdo1, Chmp5, Cib1, Cisd1, Cldn3, Cldn7, Clp1, Cnppd1, Coa5, Comt, Cox5a, Cp, Cpeb4, Cpq, Cpt1a, Crtap,
Cryab, Cryz, Cs, Csde1, Csrp1, Cth, Ctsc, Ctsd, Ctsh, Ctss, Cyb5a, Cycs, Cyp1a1, Cyp2e1, Cyp4a8, Dab2ip, Dapk1, Ddc, Ddx27, Ddx6, Degs1, Dgat2, Dgkg, Dhtkd1, Dio1,
Dlat, Dnpep, Dpp7, Dstn, Dus1l, Echs1, Eci3, Ednrb, Ehhadh, Eif4a1, Emc3, Emc6, Epcam, Ephx1, Eps8, Etnk1, Ezr, Fam120a, Fbp1, Fbxw5, Fcf1, Fhl1, Fkbp5, Fmnl1, Fmo1,
Fmo3, Folr1, G0s2, G6pc1, Gabarap, Gadd45a, Gal, Gamt, Gclc, Gclm, Gda, Gdf15, Gdi2, Ggh, Gk, Gldc, Glmp, Glod5, Glul, Glyatl2, Got2, Grhpr, Gsr, Gsta2, Gstm1,
Gstp1, Gstt3, Haao, Hadh, Hadhb, Hao2, Herpud1, Hibadh, Higd2a, Hipk1, Hmga2, Hmgn1, Hnmt, Hnrnpa1, Hnrnpf, Hnrnpk, Iah1, Idh3g, Igfbp3, Il33, Itgb1, Itm2c, Ivd, Jade1, Kat2b,
Kcna2, Kdelr1, Kgd4, Khk, Kiaa1191, Klf9, Pnp, Kti12, Lamp2, Lamtor1, Ldha, LOC120102456, Lrpap1, Lypla1, Maf, Map2k1, Mat2b, Mesd, Mgat4b, Mgp, Mgst1, Mif, Minpp1, Mrfap1, Mrpl32,
Mrps9, Msrb1, Mtch2, Mtmr6, Nat8f3, Ndel1, Ndfip1, Ndrg1, Ndufa3, Ndufaf8, Ndufb10, Ndufb11, Ndufs7, Nedd4, Nherf1, Nipsnap1, Nit1, Nlgn2, Nme3, Npm1, Nr0b2, Nr1d2, Nubp1, Nus1, Odc1,
Oxa1l, Pabir1, Pacsin2, Pah, Pbld1, Pcbp1, Pccb, Pck1, Pdk2, Pecr, Pgam1, Pgap6, Pgk1, Pgrmc1, Phb2, Plau, Plekhb2, Plpbp, Plpp3, Pmpca, Pnpla2, Popdc2, Ppcs, Ppfia4, Ppm1a,
Ppm1b, Ppp1cc, Ppp2ca, Ppp2cb, Ppp2r1b, Ppp3r1, Prdx1, Prelid1, Prkd3, Prlr, Prodh1, Prom1, Prr14l, Psma1, Psmd2, Psmd5, Ptgds, Ptpro, Pttg1ip, Pxmp4, Rab11b, Rad23b, Rapgef5, Rbm8a, Rbpms2,
Retsat, Rfk, Rhoa, Rida, Rin2, Rmdn3, Rmnd5a, Rnasek, Rnf10, Rnf181, Rnf5, Rnpep, Rpl6, Rraga, RT1-Da, Rtl8a, S100a1, Sccpdh, Scoc, Sdcbp, Sdhb, Sds, Sec11a, Sec31a, Selenbp1,
Selenop, Serp1, Serping1, Sert1, Sf3b2, Sft2d1, Slc17a5, Slc19a1, Slc22a1, Slc22a12, Slc22a2, Slc22a5, Slc25a10, Slc25a20, Slc25a25, Slc25a3, Slc27a2, Slc2a2, Slc31a1, Slc37a4, Slc38a2, Slc38a3, Slc3a1, Slc3a2, Slc49a4,
Slc4a4, Slc6a18, Slc7a12, Slc7a7, Slc7a9, Smad4, Smagp, Smim14, Snw1, Snx3, Snx5, Srsf5, Stard7, Stat3, Stmp1, Stradb, Stx7, Suclg1, Sult1c2a, Sumo3, Sypl1, Taldo1, Tcp1, Tff3, Thada,
Timm17a, Timm23, Tmbim6, Tmed2, Tmem134, Tmem150a, Tmem248, Tmlhe, Tmt1a, Tns1, Tollip, Tomm22, Tpm4, Tsc22d3, Tsc22d4, Tsen34, Tst, Tubb4b, Txnip, Ube2b, Ube2z, Ubqln1, Ugdh, UGT1A6, Unc5a,
Uso1, Wbp2, Ybx3, Ywhah, Zfp354a, Zfp91

Down-regulated or lower (219):
Sptbn1, Krt7, Ankrd13c, Fbln5, Flna, Mrps33, Usp2, Tdrd7, Psat1, Polr2f, Ypel3, Use1, Zfand6, Fxyd2, Vegfa, L3hypdh, Eif3h, Rps10, Pts, Rarres2, Mpnd, Rpl10, Spp2, Calm2, Gucy1b2,
Pnrc1, Rsad2, Pacc1, Rpl39, LOC690109, Churc1, Eef2, Ppp3ca, Rps8, Nrep, Son, Umod, Fmc1, Atp5mc1, LOC302085, Osgin1, Urod, Tceal9, Pcolce, Uqcrh, Eln, Apcs, Timm10b, Rnls, Defb1,
Rpl32, Igfbp5, Hbs1l, Hspe1, B3galnt1, C18h18orf32, Adamts1, Ldhb, Enpep, Bbs2, Pgcka1, Pdcd6ip, Nfib, Acsm2, Gatm, Ciapin1, Washc3, H1f0, Xylb, Dph3, Mrpl52, Stt3b, Txn1, Psma4, Dcxr,
Psme1, Cltrn, Ptcd3, Atp5po, Prph, Hnrnpm, Tmem14c, Rbis, Pias1, Ibsp, Wsb2, Atp5mc3, Cops6, Ifrd1, Gpx3, Arl2bp, Jmjd1c, Rps11, Dnajc15, Cfl1, Cog2, Aif1, Scnm1, Crym, Ppp1r1a,
Rpsa, Slc25a30, Lactb2, Ndufb7, Rps17, Ndufa5, Scrn2, Cox7b, Mrps23, Snrpel1, Marf1, Nptxr, Psma6, Pxmp2, Psma5, Pc, Cx3cl1, Mrps35, Anxa1, Ndufb8, Ncbp1, Tgoln2, Trim35, Lamp1, Gng13,
L1cam, Calb1, Fahd2a, Map3k12, Acat1, Dyrk2, Calml4, Fth1, Park7, Mtmr11, Psmc2, Rpl35a, Tmem175, Gbe1, Sod1, Mmp14, Myh9, Hspa5, Nme2, Ran, Prodh2, Tln1, Oplah, Hdip1, Rps19,
Psmb3, S100a16, RGD1565157, Tagln, Mapt, Abat, Taf13, Ltap1, Rps6, Tbca, Slc16a1, Mtarc2, Btf3, Bola1, Bckdhb, Btg2, Irf2bpl, Selenow, Rps3a, Timm10, Zfp36l2, Tspan8, Dusp7, Psmb4, Bud31,
Cxcl12, Lyz2, Tmem252, Tyrobp, Nnt, Tagln2, Nedd8, Pfdn5, Zfp36l1, Sostdc1, Cdkn1c, Mgat3, Anpep, Luc7l2, Sparc, Diaph1, Stmn1, Rnaset2, Rpl23, Psph, Atp5mf, Cope, Fos, Rbp1, St3gal6,
Mrpl27, Chchd3, Ndufv2, Sdhd, Psmb7, Selenof, Rbbp7, Cul3, Dpp4, Lrp2, Mrps30, Sephs2, Selenoh, Ptprj, Nid2, Kank1, Ccnl1, Dlc1, Marcks
